Organism: Homo sapiens
Source: Enrichr library LINCS L1000 Chem Pert
Set type: genes differentially expressed after treatment with a drug or compound
Resource: https://clue.io/

Up-regulated or higher (112):
ACSBG2, FAM53C, MIA2, POGLUT2, DHRS12, CCDC144A, DYNC1LI2, ATAD2, APOA1, H2AX, BHMT2, NOTCH1, HAVCR1, PTK2B, ELK1, KAT7, GRK5, RARB, ZNF862, ANKRA2, STX1A, EPS8L1, COL18A1, ARL4C, GNAI3,
TMEM156, ASAP3, ACKR4, CXCR5, CUL4B, ATP11B, EIF4B, DMTN, C10orf95, AAK1, CMA1, GHR, ST3GAL6, NPBWR2, HBS1L, FAM182B, ANXA11, WWC2, ERBB3, CAPRIN1, NR0B2, CCDC59, KHDRBS3, COPS7B, CAMK2B,
CDKN2A, AHCYL2, CA5BP1, AGPAT1, NR0B1, OLFML2B, BIRC2, CALCRL, CD2BP2, DNASE1L3, COPS8, ALAS1, ARF3, KAT2B, ZNF821, PMPCA, TAF1D, BCAT1, AKAP13, NUP188, CRISP1, CCNA1, CD8B, PGM1, ENSA,
HSPH1, ERN2, RAB3GAP2, PTPN21, CA12, NRG1, MAP3K4, ZNF91, PRY, AURKA, C1QA, CPNE3, C11orf71, PNLIPRP2, ARHGAP28, CEP68, ZWINT, CAPN9, DDX52, VCAM1, ZNF586, GADD45A, PLS1, PRCP, CMPK1,
DNTTIP2, GTF2H3, CLU, LEPR, FOSL2, NCR3, ISOC1, ITGB3, NR2F6, PROM1, CTSB, BCL7A

Down-regulated or lower (78):
- ABCC6 (ATP binding cassette subfamily C member 6)
- ACSBG1 (acyl-CoA synthetase bubblegum family member 1)
- ADAMTS9 (ADAM metallopeptidase with thrombospondin type 1 motif 9)
- ADM (adrenomedullin)
- AFF1 (ALF transcription elongation factor 1)
- AGL (amylo-alpha-1,6-glucosidase and 4-alpha-glucanotransferase)
- AKR1C1 (aldo-keto reductase family 1 member C1)
- ALDH1L1 (aldehyde dehydrogenase 1 family member L1)
- AP1M2 (adaptor related protein complex 1 subunit mu 2)
- ASB4 (ankyrin repeat and SOCS box containing 4)
- ASCL3 (achaete-scute family bHLH transcription factor 3)
- ASMT (acetylserotonin O-methyltransferase)
- ATP5MG (ATP synthase membrane subunit g)
- ATXN1 (ataxin 1)
- BAHCC1 (BAH domain and coiled-coil containing 1)
- BBIP1 (BBSome interacting protein 1)
- BCAM (basal cell adhesion molecule (Lutheran blood group))
- BMP7 (bone morphogenetic protein 7)
- BTF3P11 (basic transcription factor 3 pseudogene 11)
- C19orf53 (chromosome 19 open reading frame 53)
- CASP6 (caspase 6)
- CCDC81 (coiled-coil domain containing 81)
- CDC25B (cell division cycle 25B)
- CDHR1 (cadherin related family member 1)
- CDK5RAP3 (CDK5 regulatory subunit associated protein 3)
- CHAT (choline O-acetyltransferase)
- CLCNKB (chloride voltage-gated channel Kb)
- CLIP1 (CAP-Gly domain containing linker protein 1)
- CLN3 (CLN3 lysosomal/endosomal transmembrane protein, battenin)
- CNTFR (ciliary neurotrophic factor receptor)
- COLGALT2 (collagen beta(1-O)galactosyltransferase 2)
- CPSF7 (cleavage and polyadenylation specific factor 7)
- CROCC (ciliary rootlet coiled-coil, rootletin)
- CSPG5 (chondroitin sulfate proteoglycan 5)
- CTDP1 (CTD phosphatase 1)
- CTDSP1 (CTD small phosphatase 1)
- DAXX (death domain associated protein)
- DDX31 (DEAD-box helicase 31)
- DMAC2L (distal membrane arm assembly component 2 like)
- DPYD (dihydropyrimidine dehydrogenase)
- EDA2R (ectodysplasin A2 receptor)
- ERLIN1 (ER lipid raft associated 1)
- EYA2 (EYA transcriptional coactivator and phosphatase 2)
- FAM149B1 (family with sequence similarity 149 member B1)
- FGA (fibrinogen alpha chain)
- FTSJ1 (FtsJ RNA 2'-O-methyltransferase 1)
- GFPT1 (glutamine--fructose-6-phosphate transaminase 1)
- GPAA1 (glycosylphosphatidylinositol anchor attachment 1)
- H3C11 (H3 clustered histone 11)
- HLA-DMA (major histocompatibility complex, class II, DM alpha)
- HLA-DRA (major histocompatibility complex, class II, DR alpha)
- HTR3A (5-hydroxytryptamine receptor 3A)
- IARS2 (isoleucyl-tRNA synthetase 2, mitochondrial)
- ICA1 (islet cell autoantigen 1)
- IL21R (interleukin 21 receptor)
- JMJD6 (jumonji domain containing 6, arginine demethylase and lysine hydroxylase)
- LINC01565 (long independently transcribed non-coding RNA 1565)
- NR4A3 (nuclear receptor subfamily 4 group A member 3)
- NRCAM (neuronal cell adhesion molecule)
- NRP1 (neuropilin 1)
- PCM1 (pericentriolar material 1)
- PLXNA1 (plexin A1)
- PRDX6 (peroxiredoxin 6)
- RECK (reversion inducing cysteine rich protein with kazal motifs)
- RFX5 (regulatory factor X5)
- RGS5 (regulator of G protein signaling 5)
- RPL18 (ribosomal protein L18)
- SGF29 (SAGA complex associated factor 29)
- SIKE1 (suppressor of IKBKE 1)
- SLC3A2 (solute carrier family 3 member 2)
- SSTR3 (somatostatin receptor 3)
- TANC2 (tetratricopeptide repeat, ankyrin repeat and coiled-coil containing 2)
- TBC1D31 (TBC1 domain family member 31)
- TBPL1 (TATA-box binding protein like 1)
- TCERG1 (transcription elongation regulator 1)
- TMCO1 (transmembrane and coiled-coil domains 1)
- UBE2L6 (ubiquitin conjugating enzyme E2 L6)
- VAV3 (vav guanine nucleotide exchange factor 3)

Gene set: CPC006 DV90 6H-trichostatin a-10.0
